Organism: Homo sapiens
Source: Enrichr library LINCS L1000 Chem Pert
Set type: genes differentially expressed after treatment with a drug or compound
Resource: https://clue.io/

Up-regulated or higher (69):
- MTCL1 (microtubule crosslinking factor 1)
- MARS1 (methionyl-tRNA synthetase 1)
- BHLHE40 (basic helix-loop-helix family member e40)
- IMPDH1 (inosine monophosphate dehydrogenase 1)
- ANGPT2 (angiopoietin 2)
- HEATR1 (HEAT repeat containing 1)
- PIP4K2B (phosphatidylinositol-5-phosphate 4-kinase type 2 beta)
- NOTCH1 (notch receptor 1)
- GABBR2 (gamma-aminobutyric acid type B receptor subunit 2)
- LAMB4 (laminin subunit beta 4)
- XK (X-linked Kx blood group antigen, Kell and VPS13A binding protein)
- PTK2B (protein tyrosine kinase 2 beta)
- ADSL (adenylosuccinate lyase)
- CEP57 (centrosomal protein 57)
- BIRC2 (baculoviral IAP repeat containing 2)
- CALY (calcyon neuron specific vesicular protein)
- GAP43 (growth associated protein 43)
- ZNF83 (zinc finger protein 83)
- GJD2 (gap junction protein delta 2)
- CLEC16A (C-type lectin domain containing 16A)
- CA4 (carbonic anhydrase 4)
- DSG2 (desmoglein 2)
- CLEC4A (C-type lectin domain family 4 member A)
- ALG8 (ALG8 alpha-1,3-glucosyltransferase)
- CAPN9 (calpain 9)
- HIGD2A (HIG1 hypoxia inducible domain family member 2A)
- DNMT3L (DNA methyltransferase 3 like)
- ADK (adenosine kinase)
- PPP1R17 (protein phosphatase 1 regulatory subunit 17)
- SQOR (sulfide quinone oxidoreductase)
- AGK (acylglycerol kinase)
- OLFML2B (olfactomedin like 2B)
- PRAMEF11 (PRAME family member 11)
- LLPH (LLP homolog, long-term synaptic facilitation factor)
- CAST (calpastatin)
- UTP25 (UTP25 small subunit processome component)
- ARHGAP22 (Rho GTPase activating protein 22)
- NCAPD2 (non-SMC condensin I complex subunit D2)
- HTR3A (5-hydroxytryptamine receptor 3A)
- ACSF2 (acyl-CoA synthetase family member 2)
- TRPM3 (transient receptor potential cation channel subfamily M member 3)
- FAIM (Fas apoptotic inhibitory molecule)
- BCL6 (BCL6 transcription repressor)
- RNF34 (ring finger protein 34)
- BABAM2 (BRISC and BRCA1 A complex member 2)
- LIN7A (lin-7 cell polarity scaffold A)
- CTTN (cortactin)
- FGF14 (fibroblast growth factor 14)
- AOX1 (aldehyde oxidase 1)
- CACYBP (calcyclin binding protein)
- KIAA0753 (KIAA0753)
- KCNA6 (potassium voltage-gated channel subfamily A member 6)
- INVS (inversin)
- HDAC6 (histone deacetylase 6)
- IGF2R (insulin like growth factor 2 receptor)
- RTL8C (retrotransposon Gag like 8C)
- CEP170 (centrosomal protein 170)
- ATP6V0E1 (ATPase H+ transporting V0 subunit e1)
- HIGD1B (HIG1 hypoxia inducible domain family member 1B)
- ACTL7A (actin like 7A)
- ZNF821 (zinc finger protein 821)
- VARS1 (valyl-tRNA synthetase 1)
- ARHGAP19 (Rho GTPase activating protein 19)
- PIK3R3 (phosphoinositide-3-kinase regulatory subunit 3)
- NALF2 (NALCN channel auxiliary factor 2)
- DMAC2 (distal membrane arm assembly component 2)
- ATP2C1 (ATPase secretory pathway Ca2+ transporting 1)
- HTR2C (5-hydroxytryptamine receptor 2C)
- YIF1B (Yip1 interacting factor homolog B, membrane trafficking protein)

Down-regulated or lower (79):
CACNA1I, ATP2C2, KAZN, RAB11FIP2, PMP22, CDK1, CXCL2, RARB, BNC2, MELK, CD81, ARFRP1, ITCH, ANKRD12, ABCA5, ERBB2, APOOL, CGGBP1, WNT7A, NCK2, LHCGR, DIAPH3, RPA1, ATOSB, APBB2,
APEH, BCAT1, CDC5L, ABHD2, DCUN1D4, CD44, AURKA, SMYD3, CALM1, PPP1R14B, CREB3L1, RREB1, ATG9A, ADRA1A, NPEPL1, REEP4, PHC1, ERAP1, ANO10, DYRK2, CDC42, HEMK1, SNTB2, CLN3, CD40,
DYNLT3, DNAJB4, NPBWR2, CD58, ATP2B2, SHTN1, HSPA13, ABCF2, IL16, ASB4, BCL2, HHEX, NR0B1, ABCD3, ZNF814, KCND3, ITGA10, KDSR, CNOT8, ZNF816, ABCA6, CASP2, COL6A1, ZNF813, ITM2B,
ARHGAP25, PKLR, CDC40, FGA

Gene set: CPC006 NCIH596 6H-mk-2206-10.0
